Organism: Homo sapiens
Source: Enrichr library LINCS L1000 Chem Pert
Set type: genes differentially expressed after treatment with a drug or compound
Resource: https://clue.io/

Up-regulated or higher (42):
ABCA5, AGO2, AHSA1, ANK1, AP1S1, APOA1, ATG3, BBS10, BHLHE40, BMP3, CCND1, CCND2, CD47, CD93, CIZ1, CLTA, COL11A1, CPNE6, DDX4, EHD1, ETF1, FAM149B1, FN1, FUT6, GCG,
GFAP, GUF1, HSPH1, IGFBP6, IGHM, IL12A, INHBE, KRT6A, MELK, MFSD1, MISP, NOL3, NRF1, PPP1CA, PTK2B, RASGRF1, WASHC3

Down-regulated or lower (113):
ACADL ACSBG1 ACTB AK2 AKT1 ALDH3A2 ALDH4A1 ALDH7A1 ANKRD27 ANKRD34C ARHGAP33 ARMC8 ASF1A ATP2A3 ATP5MJ ATP6V0A1 ATP6V1G1 ATP8B2 ATXN7L1 BAD BCLAF1 BTBD3 BTN3A1 C2CD2 CA14
CAP2 CAPN1 CAPN9 CCDC91 CD47 CD55 CD7 CDKL5 CDKN2D CEP72 CES3 CHRNA4 CLN5 CNOT3 CNOT4 CNOT8 CORO1A COX7A2 CPSF7 CREM CYLC1 CYTH1 DCAF6 DDX47 DEGS1
DPH5 DTNB DTX2 DUSP3 EDEM1 EIF5A ELAVL1 ESRRA EXT1 FBP2 FBXO11 FNDC4 FTSJ1 GGA1 GPATCH3 GRK3 H2BC8 HBB HGF ID2 ID4 IFNW1 IKBKB IL22RA1 IL27RA
ITGA5 ITGA6 ITSN1 LAGE3 LHX1 LIMK2 LSR MACF1 MAPKAPK5 MBNL1 MUC1 MVB12B MYL9 NAV2 NFIL3 NUCB2 NUP133 OXCT1 PIGB PLEKHH3 POP4 PPFIBP2 PPIA PTPN21 RADX
RBM15B RRP12 SATB1 SNCA STAT5B STX1A TCERG1 TIMM17B TOP2A USP19 YJU2 ZC2HC1C ZNF821

Set: CPC014 ASC 24H-stock1n-27488-10.0
